Organism: Homo sapiens
Source: Harmonizome dataset Tahoe Therapeutics Tahoe 100M Perturbation Atlas
Set type: drug perturbation
Association: gene-drug perturbation associations by differential expression of gene following drug perturbation
Measurement: gene expression by RNA-seq

Increased expression (100):
- IGFBP3 (insulin like growth factor binding protein 3)
- CXCL8 (C-X-C motif chemokine ligand 8)
- FN1 (fibronectin 1)
- NAMPT (nicotinamide phosphoribosyltransferase)
- SPARC (secreted protein acidic and cysteine rich)
- HYCC1 (hyccin PI4KA lipid kinase complex subunit 1)
- COL6A3 (collagen type VI alpha 3 chain)
- EEF2 (eukaryotic translation elongation factor 2)
- SOD2 (superoxide dismutase 2)
- NALF1 (NALCN channel auxiliary factor 1)
- SPTBN1 (spectrin beta, non-erythrocytic 1)
- FTH1 (ferritin heavy chain 1)
- VCAN (versican)
- PAPPA (pappalysin 1)
- TUBB (tubulin beta class I)
- RPLP2 (ribosomal protein lateral stalk subunit P2)
- ADM (adrenomedullin)
- HSP90AA1 (heat shock protein 90 alpha family class A member 1)
- PID1 (phosphotyrosine interaction domain containing 1)
- TRPS1 (transcriptional repressor GATA binding 1)
- KIAA1217 (KIAA1217)
- CADM1 (cell adhesion molecule 1)
- MKI67 (marker of proliferation Ki-67)
- UBC (ubiquitin C)
- IL6 (interleukin 6)
- PIEZO2 (piezo type mechanosensitive ion channel component 2)
- SLC7A2 (solute carrier family 7 member 2)
- TMSB10 (thymosin beta 10)
- ROBO1 (roundabout guidance receptor 1)
- SEMA3C (semaphorin 3C)
- PTGS2 (prostaglandin-endoperoxide synthase 2)
- RPL19 (ribosomal protein L19)
- PARP14 (poly(ADP-ribose) polymerase family member 14)
- NRP1 (neuropilin 1)
- ITGA5 (integrin subunit alpha 5)
- ICAM1 (intercellular adhesion molecule 1)
- IL6ST (interleukin 6 cytokine family signal transducer)
- TNIP1 (TNFAIP3 interacting protein 1)
- RPS27A (ribosomal protein S27a)
- TUBA1B (tubulin alpha 1b)
- TOP2A (DNA topoisomerase II alpha)
- RPS19 (ribosomal protein S19)
- H1-0 (H1.0 linker histone)
- ABCA1 (ATP binding cassette subfamily A member 1)
- MAP4K4 (mitogen-activated protein kinase kinase kinase kinase 4)
- ITGA11 (integrin subunit alpha 11)
- CFB (complement factor B)
- RPL23 (ribosomal protein L23)
- DPYD (dihydropyrimidine dehydrogenase)
- HUWE1 (HECT, UBA and WWE domain containing E3 ubiquitin protein ligase 1)
- RPS12 (ribosomal protein S12)
- MYO1B (myosin IB)
- PLEKHA4 (pleckstrin homology domain containing A4)
- FLNA (filamin A)
- ARRDC3 (arrestin domain containing 3)
- SLC39A14 (solute carrier family 39 member 14)
- TNFRSF10B (TNF receptor superfamily member 10b)
- ADAMTS12 (ADAM metallopeptidase with thrombospondin type 1 motif 12)
- CSGALNACT1 (chondroitin sulfate N-acetylgalactosaminyltransferase 1)
- CALM2 (calmodulin 2)
- NPM1 (nucleophosmin 1)
- NCOA7 (nuclear receptor coactivator 7)
- RAB13 (RAB13, member RAS oncogene family)
- IL1B (interleukin 1 beta)
- STAT1 (signal transducer and activator of transcription 1)
- CENPF (centromere protein F)
- RPL3 (ribosomal protein L3)
- TBL1XR1 (TBL1X/Y related 1)
- ATP13A3 (ATPase 13A3)
- EBF1 (EBF transcription factor 1)
- SP100 (SP100 nuclear body protein)
- HNRNPH1 (heterogeneous nuclear ribonucleoprotein H1)
- ATL1 (atlastin GTPase 1)
- PTTG1 (PTTG1 regulator of sister chromatid separation, securin)
- ZC3HAV1 (zinc finger CCCH-type containing, antiviral 1)
- IER3 (immediate early response 3)
- IDO1 (indoleamine 2,3-dioxygenase 1)
- SAMD9 (sterile alpha motif domain containing 9)
- PLCB1 (phospholipase C beta 1)
- RAB27B (RAB27B, member RAS oncogene family)
- MX1 (MX dynamin like GTPase 1)
- RIGI (RNA sensor RIG-I)
- RPL38 (ribosomal protein L38)
- TRIP12 (thyroid hormone receptor interactor 12)
- SULF1 (sulfatase 1)
- CKAP5 (cytoskeleton associated protein 5)
- TENM1 (teneurin transmembrane protein 1)
- DNER (delta/notch like EGF repeat containing)
- ZMAT4 (zinc finger matrin-type 4)
- ETV6 (ETS variant transcription factor 6)
- CEMIP (cell migration inducing hyaluronidase 1)
- RPLP0 (ribosomal protein lateral stalk subunit P0)
- ZFPM2 (zinc finger protein, FOG family member 2)
- TXNRD1 (thioredoxin reductase 1)
- CKAP2 (cytoskeleton associated protein 2)
- WNT5A (Wnt family member 5A)
- TENM3 (teneurin transmembrane protein 3)
- SLC20A1 (solute carrier family 20 member 1)
- DDIT4 (DNA damage inducible transcript 4)
- CALR (calreticulin)

Decreased expression (100):
- NDRG1 (N-myc downstream regulated 1)
- HSPA5 (heat shock protein family A (Hsp70) member 5)
- EXT1 (exostosin glycosyltransferase 1)
- PLOD2 (procollagen-lysine,2-oxoglutarate 5-dioxygenase 2)
- HSP90B1 (heat shock protein 90 beta family member 1)
- GAPDH (glyceraldehyde-3-phosphate dehydrogenase)
- COL1A1 (collagen type I alpha 1 chain)
- GBE1 (1,4-alpha-glucan branching enzyme 1)
- LDHA (lactate dehydrogenase A)
- VIM (vimentin)
- TGFBI (transforming growth factor beta induced)
- ASPH (aspartate beta-hydroxylase)
- COL5A1 (collagen type V alpha 1 chain)
- TRIO (trio Rho guanine nucleotide exchange factor)
- LOXL2 (lysyl oxidase like 2)
- ERRFI1 (ERBB receptor feedback inhibitor 1)
- MT2A (metallothionein 2A)
- WWTR1 (WW domain containing transcription regulator 1)
- FBN1 (fibrillin 1)
- TFPI (tissue factor pathway inhibitor)
- P4HB (prolyl 4-hydroxylase subunit beta)
- MARCKS (myristoylated alanine rich protein kinase C substrate)
- TTC3 (tetratricopeptide repeat domain 3)
- NKAIN3 (sodium/potassium transporting ATPase interacting 3)
- VEGFA (vascular endothelial growth factor A)
- GOLGB1 (golgin B1)
- RAB2A (RAB2A, member RAS oncogene family)
- LIMS1 (LIM zinc finger domain containing 1)
- AGAP1 (ArfGAP with GTPase domain, ankyrin repeat and PH domain 1)
- PDLIM5 (PDZ and LIM domain 5)
- PDE10A (phosphodiesterase 10A)
- SDC2 (syndecan 2)
- BNIP3L (BCL2 interacting protein 3 like)
- ZSWIM6 (zinc finger SWIM-type containing 6)
- LMAN1 (lectin, mannose binding 1)
- NAV1 (neuron navigator 1)
- SPOCK1 (SPARC (osteonectin), cwcv and kazal like domains proteoglycan 1)
- YWHAZ (tyrosine 3-monooxygenase/tryptophan 5-monooxygenase activation protein zeta)
- PICALM (phosphatidylinositol binding clathrin assembly protein)
- ACTG1 (actin gamma 1)
- ECE1 (endothelin converting enzyme 1)
- MAP4 (microtubule associated protein 4)
- MICAL2 (microtubule associated monooxygenase, calponin and LIM domain containing 2)
- RRBP1 (ribosome binding protein 1)
- MTDH (metadherin)
- PGK1 (phosphoglycerate kinase 1)
- PDE4D (phosphodiesterase 4D)
- COL6A1 (collagen type VI alpha 1 chain)
- LOX (lysyl oxidase)
- LRRFIP1 (LRR binding FLII interacting protein 1)
- UBR5 (ubiquitin protein ligase E3 component n-recognin 5)
- VCL (vinculin)
- LTBP1 (latent transforming growth factor beta binding protein 1)
- CALD1 (caldesmon 1)
- TRAM1 (translocation associated membrane protein 1)
- DLG1 (discs large MAGUK scaffold protein 1)
- SLC4A7 (solute carrier family 4 member 7)
- ADAMTS6 (ADAM metallopeptidase with thrombospondin type 1 motif 6)
- PDIA5 (protein disulfide isomerase family A member 5)
- MYO10 (myosin X)
- SMYD3 (SET and MYND domain containing 3)
- CD44 (CD44 molecule (IN blood group))
- GOLGA4 (golgin A4)
- CLTC (clathrin heavy chain)
- ESYT2 (extended synaptotagmin 2)
- MAP1B (microtubule associated protein 1B)
- MBNL1 (muscleblind like splicing regulator 1)
- DPYSL2 (dihydropyrimidinase like 2)
- PSD3 (pleckstrin and Sec7 domain containing 3)
- F3 (coagulation factor III, tissue factor)
- SEC31A (SEC31 homolog A, COPII component)
- PJA2 (praja ring finger ubiquitin ligase 2)
- RABGEF1 (RAB guanine nucleotide exchange factor 1)
- COL7A1 (collagen type VII alpha 1 chain)
- RPS2 (ribosomal protein S2)
- PFKFB4 (6-phosphofructo-2-kinase/fructose-2,6-biphosphatase 4)
- SLC5A3 (solute carrier family 5 member 3)
- CAMTA1 (calmodulin binding transcription activator 1)
- COPB1 (coat protein complex I subunit beta 1)
- B2M (beta-2-microglobulin)
- GNB1 (G protein subunit beta 1)
- CMIP (c-Maf inducing protein)
- SEC24A (SEC24 homolog A, COPII component)
- ANKRD28 (ankyrin repeat domain 28)
- P4HA2 (prolyl 4-hydroxylase subunit alpha 2)
- AHNAK (AHNAK nucleoprotein)
- PTPRG (protein tyrosine phosphatase receptor type G)
- TMF1 (TATA element modulatory factor 1)
- COL1A2 (collagen type I alpha 2 chain)
- SIPA1L3 (signal induced proliferation associated 1 like 3)
- SPDYA (speedy/RINGO cell cycle regulator family member A)
- PRRC1 (proline rich coiled-coil 1)
- TMEM158 (transmembrane protein 158)
- RASA2 (RAS p21 protein activator 2)
- TMEM165 (transmembrane protein 165)
- COPB2 (coat protein complex I subunit beta 2)
- PABPC1 (poly(A) binding protein cytoplasmic 1)
- SBF2 (SET binding factor 2)
- SEC24D (SEC24 homolog D, COPII component)
- HM13 (histocompatibility minor 13)

Gene set: Docetaxel (Trihydrate)_HS-578T
Docetaxel (Trihydrate) perturbation in HS-578T cell line (Tahoe Therapeutics)
